16-phenyltetranorprostaglandin E2-7541
Homo sapiens, Harmonizome dataset CMAP Signatures of Differentially Expressed Genes for Small Molecules

Set type: small molecule perturbation
Association: gene-small molecule associations by differential expression of gene following small molecule perturbation
Measurement: gene expression by microarray

Increased expression (99):
- AEBP1 (AE binding protein 1)
- AK1 (adenylate kinase 1)
- AQP3 (aquaporin 3 (Gill blood group))
- ARID4B (AT-rich interaction domain 4B)
- BBS7 (Bardet-Biedl syndrome 7)
- BCAP29 (B cell receptor associated protein 29)
- CA5BP1 (carbonic anhydrase 5B pseudogene 1)
- CACYBP (calcyclin binding protein)
- CCDC93 (CCC complex scaffolding subunit CCDC93)
- CD22 (CD22 molecule)
- CDH18 (cadherin 18)
- CDK20 (cyclin dependent kinase 20)
- COL7A1 (collagen type VII alpha 1 chain)
- CREBZF (CREB/ATF bZIP transcription factor)
- CTIF (cap binding complex dependent translation initiation factor)
- CUL7 (cullin 7)
- DCAF1 (DDB1 and CUL4 associated factor 1)
- DDR1-DT (DDR1 divergent transcript)
- DOK1 (docking protein 1)
- DOK4 (docking protein 4)
- DTNA (dystrobrevin alpha)
- DZIP3 (DAZ interacting zinc finger protein 3)
- ELF2 (E74 like ETS transcription factor 2)
- EMID1 (EMI domain containing 1)
- ENPEP (glutamyl aminopeptidase)
- ERCC5 (ERCC excision repair 5, endonuclease)
- FAM149B1 (family with sequence similarity 149 member B1)
- FLJ11292
- FSCN1 (fascin actin-bundling protein 1)
- GIMAP5 (GTPase, IMAP family member 5)
- GPLD1 (glycosylphosphatidylinositol specific phospholipase D1)
- GPR153 (G protein-coupled receptor 153)
- GPR37 (G protein-coupled receptor 37)
- GSK3A (glycogen synthase kinase 3 alpha)
- HDAC7 (histone deacetylase 7)
- IKBKB (inhibitor of nuclear factor kappa B kinase subunit beta)
- IL15RA (interleukin 15 receptor subunit alpha)
- IPO8 (importin 8)
- IQCK (IQ motif containing K)
- ISG20 (interferon stimulated exonuclease gene 20)
- KIAA0930 (KIAA0930)
- KIF5C (kinesin family member 5C)
- KRIT1 (KRIT1 ankyrin repeat containing)
- LCOR (ligand dependent nuclear receptor corepressor)
- LINC03124 (long independently transcribed non-coding RNA 3124)
- LMF1 (lipase maturation factor 1)
- LMO2 (LIM domain only 2)
- LOC730101 (uncharacterized LOC730101)
- LRP2 (LDL receptor related protein 2)
- LRP5L (LDL receptor related protein 5 like (pseudogene))
- LSS (lanosterol synthase)
- LTBP4 (latent transforming growth factor beta binding protein 4)
- MDM2 (MDM2 proto-oncogene)
- METTL3 (methyltransferase 3, N6-adenosine-methyltransferase complex catalytic subunit)
- MFNG (MFNG O-fucosylpeptide 3-beta-N-acetylglucosaminyltransferase)
- MSMB (microseminoprotein beta)
- NEURL1 (neuralized E3 ubiquitin protein ligase 1)
- NF1 (neurofibromin 1)
- NF2 (NF2, moesin-ezrin-radixin like (MERLIN) tumor suppressor)
- NNT (nicotinamide nucleotide transhydrogenase)
- NPR3 (natriuretic peptide receptor 3)
- OR7E47P (olfactory receptor family 7 subfamily E member 47 pseudogene)
- OTUB2 (OTU deubiquitinase, ubiquitin aldehyde binding 2)
- PASK (PAS domain containing serine/threonine kinase)
- PBXIP1 (PBX homeobox interacting protein 1)
- PIN4 (peptidylprolyl cis/trans isomerase, NIMA-interacting 4)
- PKP2 (plakophilin 2)
- PKP3 (plakophilin 3)
- PLAAT2 (phospholipase A and acyltransferase 2)
- PPP2R3A (protein phosphatase 2 regulatory subunit B''alpha)
- PPP2R3B (protein phosphatase 2 regulatory subunit B''beta)
- PPT2 (palmitoyl-protein thioesterase 2)
- PTBP3 (polypyrimidine tract binding protein 3)
- PTK6 (protein tyrosine kinase 6)
- RAB3D (RAB3D, member RAS oncogene family)
- RAD54B (RAD54 homolog B)
- RARA (retinoic acid receptor alpha)
- RARG (retinoic acid receptor gamma)
- RBL2 (RB transcriptional corepressor like 2)
- RBM19 (RNA binding motif protein 19)
- RMND5B (required for meiotic nuclear division 5 homolog B)
- RNF2 (ring finger protein 2)
- RPGR (retinitis pigmentosa GTPase regulator)
- RPS6KA5 (ribosomal protein S6 kinase A5)
- SARM1 (sterile alpha and TIR motif containing 1)
- SH3BP2 (SH3 domain binding protein 2)
- SIX1 (SIX homeobox 1)
- SLC25A17 (solute carrier family 25 member 17)
- SLC25A37 (solute carrier family 25 member 37)
- SLC35A2 (solute carrier family 35 member A2)
- SNAPC4 (small nuclear RNA activating complex polypeptide 4)
- SRD5A3 (steroid 5 alpha-reductase 3)
- TLK1 (tousled like kinase 1)
- TUSC2 (tumor suppressor 2, mitochondrial calcium regulator)
- UBB (ubiquitin B)
- UBQLN4 (ubiquilin 4)
- VPS13D (vacuolar protein sorting 13 homolog D)
- ZDHHC17 (zDHHC palmitoyltransferase 17)
- ZNF205 (zinc finger protein 205)

Decreased expression (99):
A2M ABCB8 ACADS ADCY6 ALOX15 ALPK1 ASB9 B3GNT4 BCL11B C5AR2 CALML5 CCNP CES3 CHML CHRM3 CHRNA6 CIDEC DNAAF2 DRC8 DRC9 ERCC2 ETV7 F8 FAM169A FAM184A
FAM86C1P FKRP FLJ11710 FOXN2 GID4 GNG13 GNG3 GNG4 GNG7 GSTA4 HIVEP2 HLA-DRB1 HSPA1L HYAL3 IFI6 IFT70A INKA2 INPP5J INSL4 ITPKB JADE1 KDM8 KIAA0894 KIF13A KLHL25
KLK5 LINC00339 LNPEP LRFN3 LZTFL1 MAP3K6 MC1R MFGE8 MITF MST1R MT1HL1 MTG1 MX1 NABP1 NACA4P NHEJ1 NME5 PAX9 PLCD1 PLXNB3 POMGNT1 PORCN PPP1R14D PUS7L QSER1
RASAL1 RNF25 SCARA3 SERPINA5 SGCG SLC25A21 SLC2A9 SLC35C1 SOAT2 STIM1 TAF13 TGFBR3 TICAM1 TMEM121 TMEM45A TMEM8B TRIM36 TRPV6 WDR25 ZBED8 ZFHX2 ZMAT5 ZNF358 ZNF646
